# Piroxicam-14 mg/kg in CMC-Rat-Kidney-3d

Organism: Rattus norvegicus
Source: Enrichr library DrugMatrix
Set type: genes differentially expressed in rat or human cells and tissues after a compound
Resource: https://ntp.niehs.nih.gov/drugmatrix/

Up-regulated or higher (320):
Fmo3, Fgf9, Vps25, Cycs, Crb3, Adamts1, Luc7l2, LOC103690178, Mrpl16, Ubl3, Slc2a5, Decr1, Cela1, Ammecr1l, Ptcd3, Cox7b, Selenoh, Dpyd, Agxt2, Dnpep, Cdipt, Lyz2, G3bp2, Inhbe, Commd6,
Timm13, Tfam, Pnpt1, Tmed2, Psme1, Chmp5, Zfp36l2, Cdo1, Hadh, Acadvl, Rpl6, Auh, Tspan12, Prdx1, Sft2d1, Enpep, Tmem116, Ccl2, Sdf2l1, Aifm1, Pgrmc1, Txndc12, Sephs2, Dcn, Acaa2,
Ndufb8, Dio1, Nptxr, Amacr, Dock8, Bckdhb, Tff3, Pbld1, Uso1, Slc44a4, Cope, Rbis, Acsl4, Rfk, Cyp2e1, Fndc3a, Ctsd, Txndc15, Atp5mc1, Tst, Timm8a1, Mpdu1, Gss, Atp5mc2, Ncbp1,
Pef1, Rpl10, Dram2, Gnmt, Hadhb, Bola1, Atp6v0b, Ctsf, Tacr1, G0s2, Ppp1ca, Eif2s1, Tbca, Selenof, Hsd17b10, Itpa, Mrpl9, Cops4, Timm23, HIAT1, Chd1l, Irak2, Mtmr6, Mmp2, Cmbl,
Brk1, Rab5if, LOC494529, Tm9sf2, Hprt1, Vegfa, Mrps30, Thap3, Cox14, Usp40, Ndfip1, Rbp1, Hdac6, Slc27a2, Psmb4, Tns1, Brox, Rnf139, Rida, Mcrip2, Ivd, Arf5, Kdelr2, Phb2, Cth,
Mdh2, Nfe2l2, Arl6ip5, Haao, Prpsap2, Popdc2, Rps10, Col4a5, Ran, Gk, Snn, Ren, Resf1, Canx, Usp3, Churc1, Ephx2, Tmem256, Suclg1, Psmb7, Pgcka1, Gclc, Cryz, Slc30a9, Tmem14c,
Emc10, Lsm14a, Glyatl2, Ciao2a, Rarres2, Fat1, Bbs2, Grpel1, Gnpnat1, Yrdc, Nat8f3, Rpl39, Map3k12, Mat2b, Dusp11, Dstn, Sar1b, Fth1, Selenow, Acads, Kifc1, Tagln2, Ankrd10, Yipf1, Anxa1,
Tmed7, Gchfr, Rpl13a, Slc22a1, Acadm, Taf11, Pck1, Marchf6, Gdi2, Ranbp9, Rps11, Lamtor2, Gclm, Dlg1, Mpc1, Nifk, Cnn3, Mrpl28, Acadl, Dapk1, Pfdn5, Slc35b4, Cmpk1, Mtmr11, Rpsa,
Erlin1, Fbxl5, Smagp, Slc25a4, Ltap1, Mrpl32, Odc1, Ccdc12, Hikeshi, Itm2c, Eif2s2, Hacl1, Dus1l, Sat2, Spp1, Cltrn, Uqcc2, Ldha, LOC690109, Tmlhe, Cdc50a, Nit2, Eci3, C5h1orf210, Gpx2,
Ube2e2, Tmem223, Tgoln2, Srsf11, Tmem252, Slc3a1, Ube2b, Cyp4a8, Gemin6, Ppp1cb, Hspa8, Crym, Spag9, Mrpl53, Inmt, Glod5, Khk, Sertad1, Ahcy, Cog2, Wapl, Ppfia4, Trpm7, Hmga2, Grem1,
Tmem50a, Arf4, Slco1a8, Plpbp, Pdcd6ip, Nubp1, Hspe1, Klk1b3, Hao2, LOC685548, Thnsl2, Nr1h4, Slco1a1, Prelid1, Rab5a, Slc22a12, Ces1c, Nipsnap1, Eif4a1, Pnp, Fbxo9, Hrg, Mrpl15, Glul, Rhoc,
Acp2, Wdr11, Ccdc126, Rps17, Mccc1, Cct2, Dnaja2, Psmd13, Rdh16, Pecr, Slc7a12, Clns1a, Npm1, Uqcrc2, Lypla1, Plpp5, Ppp1cc, Nlgn2, Cbr4, Atp5f1c, Klc4, Tbce, Exosc4, Pccb, Ugdh,
Uba2, Fahd2a, Scoc, Cstb, C1h11orf58, Abcb6, Rps20, Eif5, Ldhal1, Gbe1, Timm10, Vps51, Adora3, Pex39, Psmc2, Sult1c2a, Fcgrt, Mrps23, Kgd4, Hnmt

Down-regulated or lower (280):
Abhd14b, Abhd17c, Acss2, Acta2, Actl6a, Acy1, Ak3, Ak4, Akap17a, Akap4, Akr1a1, Akr1b1, Akr7a3, Amfr, Anapc5, Anpep, Anxa5, Apcs, Apoe, Apoo, Arl8b, Atp2b1, Atp5f1a, Atp5mc3, Atp5pb,
Atp5po, Atp6ap2, Atp6v1a, Banf1, Bckdk, Bkgd, Bmal1, Bri3, Btbd2, Btf3, Btg2, C13h1orf115, C1qbp, Calb1, Calm3, Calml4, Camk2n1, Casr, Ccdc47, Ccn2, Cd74, Cdc42, Cdv3l1, Cfl1, Chst10,
Cisd1, Cisd3, Clcnka, Clpx, Cnpy3, Coa5, Commd8, Comt, Copb2, Copg1, Cops9, Copz1, Coq7, Cotl1, Cox5a, Cox7a2l, Cpd, Cpne3, Creg1, Crtap, Cryab, Csde1, Ctdsp1, Cuta, Cux1-ps1,
Cxcl12, Cxxc5, Dcxr, Ddc, Ddx6, Defb1, Degs1, Depp1, Dgkg, Dhrs11, Dusp7, Echs1, Eef1b2, Eef1g, Ehd1, Eif4g2, Epcam, Esd, Ethe1, Ezr, Fam120a, Fam20c, Fbln5, Fbp1, Fhl2,
Flna, Fos, Fxyd2, G6pc1, Gabarap, Gadd45a, Galnt11, Gatm, Ggh, Grhpr, Gsta3, Gstt3, Guk1, Hmgn1, Hsbp1, Ibsp, Id2, Id3, Igfbp3, Igfbp5, Immt, Ip6k1, Irf2bpl, Jtb, Kank1,
Kcna2, Klhl8, Kmt5a, Krcc1, Lad1, Lamp1, Lamtor4, Larp4b, Ldhb, LOC100910973, Lrp2, Lrpap1, Lypla2, Maf, Manbal, Mavs, Mesd, Mgst1, Micos10, Mpp1, Mrfap1, Mrpl17, Mrpl27, Mrpl30, Mrps12,
Mrps16, Mrps25, Msmo1, Mtarc2, Myh9, Napa, Ndrg1, Ndufa3, Ndufa5, Ndufaf8, Ndufb10, Ndufb5, Ndufb7, Nherf1, Nit1, Nnt, Nrep, Palm2akap2, Pgam1, Pgk1, Pgm2, Pitpnb, Pkig, Plac8, Plau,
Plbd2, Plpp3, Plrg1, Pmm2, Pmvk, Pnrc1, Ppp2cb, Ppp3ca, Prph, Psat1, Psma1, Psmg1, Psph, Pth2r, PTHR1, Ptpa, Ptprj, Pts, Puf60, Pxmp2, Rab11fip5, Rab17, Rbpms2, RGD1561181, RGD1564906,
Rin2, Rnasek, Rnf10, Rpl10a, Rpl12, Rpl21, Rpl23, Rpl29, Rpl32, Rps15, Rps19, Rps6, Rps8, Rraga, RT1-Da, Rtl8a, Rybp, S100a1, Selenop, Sert1, Sft2d2, Sgta, Slc16a1, Slc22a18, Slc22a2,
Slc25a10, Slc25a3, Slc4a4, Smpd1, Snw1, Snx3, Snx5, Sod1, Sostdc1, Sparc, Spop, Spp2, St3gal6, Stard7, Stat3, Stmn1, Stmp1, Sumo3, Tagln, Taldo1, Tceal9, Tgm2, Tmbim6, Tmem134, Tmem167b,
Tmem183a, Tmem50b, Tpcn1, Tpm2, Tpm4, Tprg1l, Tpt1, Tram1, Trappc1, Trappc5, Trim28, Tsc22d1, Tsc22d4, Tubb4b, Tubb5, Txn1, Txnip, Ufsp2, Upb1, Vdac2, Vdac3, Wbp2, Wdfy1, Wsb2, Xpo7,
Xylb, Ybx1, Zfand6, Zfp36, Zfp36l1
